# BRD-K54850621

Organism: Homo sapiens
Source: Harmonizome dataset LINCS L1000 CMAP Chemical Perturbation Consensus Signatures
Set type: small molecule perturbation
Association: gene-small molecule associations by differential expression of gene following small molecule perturbation
Measurement: gene expression by L1000 assay

Increased expression (212):
ARHGEF2 HSPA6 FOSL1 DUSP5 XBP1 TRIB3 NR4A3 BAG3 GEM DDIT4 UPP1 PPP1R15A DYRK3 MANF MAFF PLK3 SHMT2 SDF2L1 TSC22D3 DNAJB1 HERPUD1 INPP1 LIF HSPA1A PHLDA2
HSPH1 BHLHE40 TXNRD1 LDLR SEMA4A PNP PLAUR EGR3 EMP1 HBEGF SPATS2L GLRX PLXNA2 CEBPB PRNP TRIB1 STC2 PHLDA1 ATF3 HMGCS1 NFKBIE SLC38A7 TNFRSF12A RGS2 HSPA1L
GDF15 TSC22D2 ISG20 CLCF1 NFIL3 SLC3A2 PER2 IL11 NR4A1 RUFY2 AACS NEU1 KDM6B UGDH SPATA2L EGR2 IGF2R RGS20 BTG1 ABL2 MNT AREG AKR1B10 RAB17 C11orf24
ATG101 NFATC1 NAB2 NFKBIA SIK1 PLAU KLF6 PTPRE MAPKAPK2 INHBA IER5 HSPA5 ZNF593 FOSL2 AARS1 DNAJB9 ZNF365 BATF DUSP6 DDX10 RRP12 STC1 EIF4EBP1 CD55 BCL10
GOT1 HYOU1 SLC20A1 CAMTA2 IER3 ITGA10 LARP6 GLA MLPH SLC2A3 SLC19A2 LAMB3 KRT75 PHC2 JMJD1C RIPOR1 DUSP8 CRELD2 STX3 NAMPT AGO2 LTBR ALOXE3 LMCD1 LAD1
TJAP1 ACVR1 CACYBP ECHDC3 PXN ASNS MXD1 KIAA0513 PXDC1 IFRD1 HYAL4 POPDC3 VEGFA HPCAL1 TMEM151B CYP51A1 PFDN2 CHORDC1 SCUBE2 LONRF3 SDC4 FN1 DNPEP TSPAN14 NDEL1
SH2B3 DNAJB4 TOM1 DNAJA4 CTSE KLF4 JMJD6 CSGALNACT2 MSX1 HSD17B7 SLC1A5 SLC7A11 BACH1 CHIC2 GNPDA1 RAB7A AFTPH MIR22HG COPS8 CHMP2A RNF39 HPN ZNF165 MCL1 AGPAT4
GAREM1 STYXL1 NT5DC3 AZGP1 FKBP4 ANXA10 ITPKC COXFA4L2 ITCH PYCR1 RELB CEBPG STX1A TNFRSF21 CAPN6 SOX9 ZNF787 SPRY1 MRPL18 HIBCH KRT34 IL24 CDC42EP2 ATP2B1 DUSP2
SMAGP POLR3D CGREF1 FGF13 SLC38A1 DNAJB2 SERTAD2 NPC1 MVD ULBP2 KLF10 YARS1

Decreased expression (201):
ASPM, RAD54B, BUB1, CENPF, KIF15, KIF20A, GTSE1, LMNB1, CKAP2, KPNA2, KIFC1, FASTKD1, TOP2A, PRC1, KIF18B, TPX2, DEPDC1, TSPAN12, KIF11, CDCA3, CEP55, PSRC1, SPDL1, TASOR, CDC7,
NCAPG2, CCNF, CENPA, TROAP, HMMR, KIF2C, FEN1, TCAF1, NDC80, SMC2, DHFR, HLTF, RASSF8, AURKB, SLC25A23, AURKA, POU3F2, ARHGAP11A, TUBGCP5, GINS1, ATAD5, SUPT16H, PALS1, RHOT1, NEK2,
CDK1, RAD21, INTS8, MYH4, DPY19L4, XPO1, CCNB1, STARD7, HMGB2, NUSAP1, KIF23, VANGL1, PLK1, DEK, SMAD9, SMARCE1, RACGAP1, ATAD2, FOXM1, XAF1, CBX3, TRIM14, LATS1, CDKN2C, PRORP,
SKP2, PBK, ZMYM1, PAXBP1, FBXO5, MLLT3, TACR1, HSDL2, NBN, RRM2, ZMYM4, COL4A3, NIF3L1, CLASP2, RABGAP1, SP4, BUB1B, FUBP1, MVB12B, GPM6A, RHOBTB3, KITLG, TMPO, CEP350, ZMYM3,
MSH6, AGGF1, RRM1, KIF4A, DMXL1, PARPBP, CNP, GPSM2, CAND2, VENTX, TTK, UNG, TTC23, PARP2, RNASEL, CDCA8, FBXO9, KIF20B, RALGAPA1, TUBGCP3, RTF1, NHLH2, NHLRC2, DDX1, BLM,
SUZ12, TRIM37, NUDT21, S100PBP, SMC4, DSN1, SULF1, NCAPG, H1-3, HMGXB4, MTR, CERK, FLRT2, DCLRE1A, PPIP5K2, POMT1, BCLAF1, KLHDC8A, E2F8, TMOD1, DHX35, ZNF174, ARMC1, HIGD2A, ELP6,
PRKD3, CEP192, ZBED5, ZBED8, POLD3, IMMT, RBBP7, JADE1, DIRAS3, RMI1, AASDHPPT, HERC5, CHAF1A, ASF1B, ERCC6L, C2CD5, ASTN2, MKI67, ANAPC2, APMAP, PRIM1, ICE2, SKP1, RBL1, ALDH7A1,
CDC20, BIRC5, SLC22A3, VPS45, BTBD1, ASCL2, NEIL3, H1-2, TRIAP1, ELF2, CASP6, CCNB2, CDX2, PRPSAP1, DSCC1, TMEM80, DCK, NACC2, DDB2, FOXE1, HPS6, AGBL5, NOL11, CDC25C, PTPN4,
CLSPN
